Organism: Homo sapiens
Source: CM4AI KOLF21J CRISPRi Gene Perturbation Atlas, Harmonizome

Up-regulated genes (267):
ABCA4, ACOX2, ADAD2, ADD1, ADGRG3, ADGRG7, ADM5, AGAP2, AGBL4, AGTR1, AKAIN1, ALDH3B2, ALDH8A1, ALG3, ALK, AMHR2, ANGPTL4, ANKRD36C, ANKRD46, ANKRD53, ANTXR2, ANXA10, ANXA9, APOBEC1, AQP6,
ARMH4, ASB4, ASTN1, ATXN7L2, AVP, AVPR1A, B3GNT6, BHLHA15, BMP8B, BRINP2, BTC, BTNL2, C11orf87, CCNB3, CD53, CEBPE, CELF6, CEP57, CFI, CHADL, CHRNA1, CIB4, CLDN34, CLUL1, COBLL1,
COL9A3, COQ2, CPA2, CPA3, CPNE9, CRYBB3, CTSS, CTXN2, CYP2D6, DAO, DCAF5, DDX5, DEFA5, DIO1, DLK2, DNAH10, DNPEP, DOK7, DUSP8, DYNLRB2, EEF1AKMT1, ENTPD3, EPHA10, EPO, ERAP2,
ERICH6B, EZHIP, F2R, FAM110D, FAM186A, FAT1, FMO3, FOXL1, FOXS1, FRK, FRMD4A, FRMD5, FRMPD2, GABRA6, GBP5, GJA4, GJB3, GLOD5, GNAT2, GOLGA8T, GP1BB, GPR18, GPR6, GPR75, GPRC5D,
GSTT4, HCRT, HGFAC, HHEX, HIP1R, HLX, HPR, HRH4, IFITM10, IGF2, IGFL2, IGIP, IHO1, IL2RA, IMPG1, INHBC, IRF4, ISLR2, ISM1, ISM2, ITGBL1, ITIH6, KCNA5, KDM4A, KIF19,
KLK15, LDLR, LIMK2, LIN9, LOC124902694, LOC124903372, LORICRIN, LPGAT1, LRRN4, LRTM3, LTBR, LURAP1L, LVRN, MATCAP2, MC1R, MEIKIN, MGP, MMP12, MMUT, MRGPRX3, MS4A12, MYO7B, NACA2, NANOGNB, NANOS2,
NCF1, NHLRC1, NIPA2, NLRP14, NOG, NPR3, NRROS, NTAN1, NUPR1, NWD2, OCM2, OGFOD3, OIT3, OPN1SW, OR10G3, OR10G4, OR13D1, OR2A25, PANO1, PAX7, PCDH18, PCDHGA12, PCDHGA4, PCYT2, PDE6C,
PHF24, PI16, PIRT, PITX3, PKDCC, PLA2G12A, PLA2G5, PLAAT4, PLBD1, PLEKHS1, PNMA5, POU3F2, PPP1R17, PRDM13, PRODH, PRTN3, PSD2, PSMD10, PTPN20, PTTG1IP, PTTG2, RAG1, RBFOX3, RBM24, REN,
RGS11, RGS14, RIMBP2, RNF34, RSPH9, SAMD11, SCIN, SDS, SFRP4, SLC17A8, SLC22A31, SLC22A7, SLC2A10, SLC2A7, SLC31A2, SLC38A3, SLC46A2, SLC52A1, SLCO2B1, SMPD1, SOST, SOWAHA, SPAAR, SPATA25, SPHK1,
SPINT3, SPRR2F, SRPK3, STEEP1, SULT1A4, SYCP2, SYNGR4, TAF9B, TAT, TBXA2R, TDRD9, TEKTIP1, TGFBI, TMEM184A, TMEM191B, TMEM221, TNFAIP3, TNFSF13B, TNN, TOE1, TRPM1, TSPAN32, TSPO2, TUBA3D, TXNDC8,
UBL4B, ULK3, UTS2B, VPS26A, WDR25, WDR64, WNT16, XCL1, ZBED6, ZFPL1, ZMYND10, ZNF132, ZNF441, ZNF503, ZNF560, ZNF701, ZP2

Silenced gene: ZNF22
